TAK-901_Hs 766T
Homo sapiens, Harmonizome dataset Tahoe Therapeutics Tahoe 100M Perturbation Atlas

TAK-901 perturbation in Hs 766T cell line (Tahoe Therapeutics)

Set type: drug perturbation
Association: gene-drug perturbation associations by differential expression of gene following drug perturbation
Measurement: gene expression by RNA-seq

Increased expression (100):
FTH1 RPS6 LMO7 GAPDH MT2A RPS8 CLU RPL11 RPS3 RPS13 RPL37 HSP90AA1 MBNL1 RPS12 CD44 RPS19 FTL FOXP1 RPL23 RPL37A INTS6 SRRM2 IFITM3 RPS23 ENO1
MT1E POTEF RPLP2 FOXO1 MYOF TPT1 PSMA7 RPS14 APLP2 PCDH1 TGM2 MSN RPL7 RPS29 KTN1 SULF2 SQSTM1 B2M PLEC EIF2S2 NFAT5 STC1 RPL19 PDLIM5 RPS25
RPS2 HSP90AB1 RPL17-C18orf32 PABPC1 DSTN RPS11 S100A2 RPS17 SETD5 ZSWIM6 PPDPF KRT17 RPLP0 RPL21 TRIP12 RPS21 MACF1 NFATC2 SET UBE2B CDKN2A RPL9 PRRC2C PLS3 RSL1D1
SMAD3 RPL28 RPL5 EIF5B HSPA8 TBC1D8 KCNK1 LRRFIP1 RICTOR AKAP13 PTK2 RPL36 GBE1 EXT1 IRS2 NFKBIA TPM3 RPL32 RPS27 MATR3 IFITM1 SIK3 RPL35 IPO7 HSPD1

Decreased expression (100):
- TIMP3 (TIMP metallopeptidase inhibitor 3)
- CD55 (CD55 molecule (Cromer blood group))
- FLNB (filamin B)
- PTMA (prothymosin alpha)
- IGF2 (insulin like growth factor 2)
- HSPA5 (heat shock protein family A (Hsp70) member 5)
- PHLDB2 (pleckstrin homology like domain family B member 2)
- SCD (stearoyl-CoA desaturase)
- ZMYND8 (zinc finger MYND-type containing 8)
- NDRG1 (N-myc downstream regulated 1)
- ABI3BP (ABI family member 3 binding protein)
- CAVIN1 (caveolae associated protein 1)
- SEC31A (SEC31 homolog A, COPII component)
- BLCAP (BLCAP apoptosis inducing factor)
- EPB41L1 (erythrocyte membrane protein band 4.1 like 1)
- SLCO1B3 (solute carrier organic anion transporter family member 1B3)
- IL1RAPL1 (interleukin 1 receptor accessory protein like 1)
- EGR1 (early growth response 1)
- MINDY2 (MINDY lysine 48 deubiquitinase 2)
- DLG1 (discs large MAGUK scaffold protein 1)
- GPRC5A (G protein-coupled receptor class C group 5 member A)
- CDH11 (cadherin 11)
- TMEM165 (transmembrane protein 165)
- KDM3A (lysine demethylase 3A)
- PSD3 (pleckstrin and Sec7 domain containing 3)
- GNAS (GNAS complex locus)
- COL17A1 (collagen type XVII alpha 1 chain)
- IFI16 (interferon gamma inducible protein 16)
- PTP4A2 (protein tyrosine phosphatase 4A2)
- TMSB4X (thymosin beta 4 X-linked)
- H1-0 (H1.0 linker histone)
- HLA-B (major histocompatibility complex, class I, B)
- ATP1B1 (ATPase Na+/K+ transporting subunit beta 1)
- IER3 (immediate early response 3)
- SERPINE1 (serpin family E member 1)
- SLC25A37 (solute carrier family 25 member 37)
- NAMPT (nicotinamide phosphoribosyltransferase)
- COL5A2 (collagen type V alpha 2 chain)
- ANLN (anillin, actin binding protein)
- CBFA2T2 (CBFA2/RUNX1 partner transcriptional co-repressor 2)
- CUX1 (cut like homeobox 1)
- SRP54 (signal recognition particle 54)
- SIPA1L3 (signal induced proliferation associated 1 like 3)
- PPARG (peroxisome proliferator activated receptor gamma)
- DDX60L (DExD/H-box 60 like)
- IGF2BP3 (insulin like growth factor 2 mRNA binding protein 3)
- C4BPB (complement component 4 binding protein beta)
- SEMA5A (semaphorin 5A)
- FSCN1 (fascin actin-bundling protein 1)
- LDLR (low density lipoprotein receptor)
- F3 (coagulation factor III, tissue factor)
- COL4A5 (collagen type IV alpha 5 chain)
- TAX1BP1 (Tax1 binding protein 1)
- STAU1 (staufen double-stranded RNA binding protein 1)
- ADAMTS16 (ADAM metallopeptidase with thrombospondin type 1 motif 16)
- RPL36A (ribosomal protein L36a)
- PYGL (glycogen phosphorylase L)
- IFI6 (interferon alpha inducible protein 6)
- SPATS2 (spermatogenesis associated serine rich 2)
- PRELID2 (PRELI domain containing 2)
- ZC3HAV1 (zinc finger CCCH-type containing, antiviral 1)
- WSB1 (WD repeat and SOCS box containing 1)
- NRIP1 (nuclear receptor interacting protein 1)
- NT5C2 (5'-nucleotidase, cytosolic II)
- TMEM263 (transmembrane protein 263)
- ANXA2 (annexin A2)
- DSG2 (desmoglein 2)
- CLDN1 (claudin 1)
- RAD51B (RAD51 paralog B)
- HDLBP (high density lipoprotein binding protein)
- DPYSL2 (dihydropyrimidinase like 2)
- TMEM41B (transmembrane protein 41B)
- CELSR1 (cadherin EGF LAG seven-pass G-type receptor 1)
- ZBTB7A (zinc finger and BTB domain containing 7A)
- THBD (thrombomodulin)
- IFIH1 (interferon induced with helicase C domain 1)
- NCOA3 (nuclear receptor coactivator 3)
- DDX50 (DExD-box helicase 50)
- MARCHF6 (membrane associated ring-CH-type finger 6)
- ZNFX1 (zinc finger NFX1-type containing 1)
- NPEPPS (aminopeptidase puromycin sensitive)
- NDE1 (nudE neurodevelopment protein 1)
- GNAI3 (G protein subunit alpha i3)
- TRIM56 (tripartite motif containing 56)
- CDK19 (cyclin dependent kinase 19)
- ARL6IP1 (ARL6 interacting reticulophagy regulator 1)
- RABGEF1 (RAB guanine nucleotide exchange factor 1)
- LMAN1 (lectin, mannose binding 1)
- CD82 (CD82 molecule)
- HSPG2 (heparan sulfate proteoglycan 2)
- RCOR1 (REST corepressor 1)
- LOXL2 (lysyl oxidase like 2)
- DOCK5 (dedicator of cytokinesis 5)
- MON2 (MON2 regulator of endosome-to-Golgi trafficking)
- DNAAF9 (dynein axonemal assembly factor 9)
- SLC35F3 (solute carrier family 35 member F3)
- EPN2 (epsin 2)
- HYCC2 (hyccin PI4KA lipid kinase complex subunit 2)
- BCL2L1 (BCL2 like 1)
- MCL1 (MCL1 apoptosis regulator, BCL2 family member)
